Organism: Mus musculus
Source: Enrichr library Gene Perturbations from GEO
Set type: genes differentially expressed after knockdown, knockout, mutation or overexpression of the named gene
Resource: http://www.ncbi.nlm.nih.gov/geo/

Up-regulated or higher (265):
0710001D07Rik, 1700012D01Rik, 1700016A09Rik, 1700018B08Rik, 1700018M17Rik, 2010002M09Rik, 2010109K09Rik, 3110047M12Rik, 3930401B19Rik, 4833414E09Rik, 4922502B01Rik, 4930471G03Rik, 4930540M05Rik, 4930578I06Rik, 4933406J09Rik, 4933427E13Rik, Grp, 6030422H21Rik, 6030451C04Rik, 6720407P12Rik, 6720422M22Rik, 9130009I01Rik, 9430051O21Rik, 9530059O14Rik, A230071A22Rik,
A330043J11Rik, A730009E18Rik, Aagab, Abca4, Ackr3, Adamts15, Adgra1, Agpat1, AI662245, AL023051, Aldh1a2, Alox12b, AV099323, B230209E15Rik, B3galt2, B930096F20RIK, Baiap3, BB211804, Bcat2, Bco1, Bhlhe22, Bmp6, Bnipl, Bpifb2, C130070B15Rik,
C77681, C77798, C78228, C79557, C80893, Cartpt, Cbln2, Ccdc42os, Ccn2, Ccr6, Cd24a, Cdhr3, Cfap126, Cfap45, Chrm4, Chtf8, Cltrn, Coch, Col8a2, Cort, Cpne2, Cpne7, Cpxm2, Crh, Crim1,
Crip3, Crygb, Crym, Ctla2a, Cxcr3, Cyp2c54, D130062J10Rik, D4Ertd58e, D5Buc30e, D5Ertd121e, D630030B22Rik, Dcaf12l1, Dcn, Ddit4, Dgki, Hrh2, Dio3os, Dkkl1, Dlx6os1, Dmxl1, Dnah6, Dnajb13, Drc12, Drc2, Dse,
Dynlrb2, E430010N07Rik, Eppin, Erdr1x, Fam216b, Fam81a, Fezf2, Flvcr2, Fndc1, Folr1, Foxj1, Fpr2, Fras1, Frem1, Fut9, Fxyd6, G530011O06Rik, Gap43, Gbp8, Ggact, Gh, Glo1, Gm10401, Gm11627, Gm13187,
Gm13262, Gm13999, Gm14964, Gm16489, Gm19439, GM19576, Gm19710, Gm5600, Gm8203, Gm8350, Gpr101, Gpr6, Gramd1c, Grin3a, H3c15, Haus4, Hes1, Higd1c, Hrh3, Hspa1b, Ifi27l2a, Ifit1, Ifitm1, Igfals, Igfbp2,
Insrr, Irgm2, Islr2, Katnal2, Klhl1, Klhl9, Krt86, Ldb2, Lig4, Lilrb4a, Lman1l, LOC100504898, LOC75771, Lrrc36, Lyg1, Lypd3, Midn, Mlf1, Moxd1, Mrc1, Mst1r, Mup5, Nnat, Nr2f2, Oasl2,
Or13c7b, Or13e8, Or4c3, Osr1, Mia, P2ry14, P3h2, P4ha2, Pacrg, Parm1, Pde10a, Phldb2, Pierce1, Pik3r5, Plcxd3, Ccn3, Pnma1, Rbp4, Ppp1r3g, Prcc, Prl3b1, Prm3, Prss41, Ptgdr2, Ptgds,
Ptk7, Rab20, Rab39a, Rbm45, Rep15, Resp18, Rhox2a, Rsph4a, Rxrg, S100a8, S100a9, Serpina3g, Serpinb1b, Sesn3, Slc13a4, Slc16a12, Slc25a34, Slc5a3, Slc6a1, Slc6a20a, Slc7a3, Snai1, Sowahc, Sox11, Spata25,
Spint1, Srp54b, Srrm2, Sst, Stra8, Sulf1, Syt4, Tas1r3, Tbr1, Tead2, Tekt1, Tenm4, Tent5a, Tgm4, Thbd, Tm4sf5, Tmem130, Tmem181b-ps, Tmem212, Tmem255a, Tnfrsf22, Tpbg, Trhr, Tubb2b, Vat1l,
Vegfd, Vgll3, Vip, Vmn1r58, Vpreb3, Vsig10l, Wfdc2, Xlr3b, Zbtb12, Zcchc10, Zfp317, Zfp760, Zfp786, Zfp983, Zmynd10

Down-regulated or lower (335):
1700022A22Rik, 1700040D17Rik, 1700100M05Rik, 2310030G06Rik, 2610005L07Rik, 2610020P09Rik, 2610028D06Rik, 2610301H18Rik, 2810428J06Rik, 2810459M11Rik, 2900001G08Rik, 2900097C17RIK, 3930402G23Rik, 4432414F05Rik, 4833412E19Rik, 4921539H07Rik, 4930465K10Rik, 4930570G19Rik, 4933411G06Rik, 4933439C10Rik, 5830469G19Rik, 6330418B08Rik, 6330436F06RIK, 6530409C15Rik, 6820431F20Rik,
8030497I03Rik, 9030407P20Rik, 9130413E14Rik, 9330111N05Rik, 9330118A15Rik, 9330179D12Rik, 9530056K15Rik, 9530057J20Rik, 9630002A11Rik, 9630050E16Rik, A130014A01Rik, A230051N06Rik, A430033K04Rik, A430091L06Rik, A630023P12Rik, A630072M18Rik, A730034C02, A830021M18Rik, AA386476, Abca1, Abca8b, Abcb7, Actrt1, AI429363, AI449595,
AI451458, AI503316, AI662175, Ankrd45, Ankrd68, Ano3, Ano9, Dao, Apobr, Asb5, Aspa, Atf3, Atp1b2, Atp2b2, AU015263, AW050198, AY512938, B130034C11Rik, BC028528, BC080696, Blnk, Bora, Bpnt1, C030007I01Rik, C130045F17Rik,
C130075A20Rik, C1ql2, Ca7, Ca8, Cabp7, Hpca, Cacng3, Capn3, Caskin1, Casp4, Cbln1, Cbln1os, Cbln3, Cd109, Cd34, Cd38, Cd68, Cdh1, Cdh7, Cdr1os, Cfap97, Chn2, Cirbp, Clip3, Cnpy1,
Cntn6, Cntnap1, Coro6, Cpeb4, Cpne5, Crtam, Cst6, Cstad, Ctxn3, Cyp4f14, D10Ertd709e, D11Ertd80e, D13Ertd666e, D2Ertd640e, D330013E07Rik, D4Ertd510e, D930017J03Rik, Ddias, Decr2, Dgkh, Doc2b, Dync1li1, Ebf2, Efcab6, Egfl6,
Ehhadh, Eme2, En2, Enox2, Eomes, Exph5, F630007L15Rik, Fahd1, Fam163b, Fam187b, Fat2, Fgf13, Fhl2, Fnip2, Folh1, Foxm1, Gabra6, Gabrb3, Gatd1, Gfap, Gjb1, Gli1, Gm10501, Gm10762, Gm14022,
Gm15706, Gm17586, Gm19500, Gm19929, Gm20754, Gm2223, Gm3579, Gm38457, Gm9648, Gng2, Gnptab, Gorab, Gpr137c, Gpr153, Gpr158, Gpr37l1, Grin2a, Grm4, Gucy1a1, H2-T23, Hapln2, Hpgds, Hps5, Hsd11b1, Hspb6,
Hypk, Igfbp4, Iigp1b, Inka2, Ipcef1, Irak2, Itga8, Itgam, Iyd, Jph1, Jpt2, Kcnab1, Kcnab2, Kcnip4, Kcnq3, Kif26b, Klk1b3, Klk6, Klk8, Krt12, Krt2, Lct, Leng8, Lgals9, Lhx1,
Lhx1os, Lin7c, Lix1, LOC100503888, LOC100505161, Ltk, Mab21l1, Mal, Mapk12, Meak7, Medag, Mei1, Mettl5os, Mid2, Mir425, Mki67, Mkrn3, Mrpl36, Neat1, Net1, Nfic, Ninj2, Nkx6-2, Noc3l, Nova1,
Npas4, Nprl3, Nptx2, Nrp, Or51b6, Orai3, P2ry12, P2ry13, Patj, Pbk, Pcp2, Pdss1, Phf21b, Pisd-ps1, Pisd-ps3, Pkib, Plaat1, Plekhh1, Plxna4, Pnma3, Pnpla3, Pnpla7, Ppp1r14a, Ppp1r17, Pramel12,
Prox1, Prox1os, Prr35, Ptf1a, Ptgs2, Ptk2b, Ptpn22, Rad1, Rasd2, Rasef, Rasgrp1, Rbm11, Reps2, Rimbp2, Ring1, Rmnd5a, Rps6ka1, Rrp36, Ryr2, S100a4, S100a6, Scd1, Scd2, Scn2b, Scn3b,
Scn4b, Sec16b, Shroom2, Slc10a4-ps, Slc18a2, Slc1a1, Slc60a1, Smc2os, Sostdc1, Speer8-ps1, Spi1, Sprn, Spsb3, Stat2, Stk17b, Svep1, Syt2, Tasor, Tdo2, Tex36, Tex47, Tfap2b, Tfrc, Timp1, Trim31,
Trim44, Trim59, Trim63, Tsc2, Tspan2, Ttll1, Ttr, Tulp4, Ufd1, Unc13c, Vmn1r51, Vps52, Vsnl1, Vwa3b, Vwc2l, Wdr47, Wfs1, Wnk4, Wnt10a, Xlr4c, Xpa, Zbtb8a, Zfhx2os, Zfp105, Zfp395,
Zfp40, Zfp52, Zfp605, Zfp758, Zfp942, Zfp944, Zfp945, Zfp960, Zfp994, Zic5

Gene list: Pde10a KO mouse GSE40377 sample 319
Study: GSE40377
